# A549 UNC0631 10NM 24H

Organism: Homo sapiens
Source: Enrichr library Sciplex Drug Perturbation Signatures 2025
Set type: genes differentially expressed after treatment with a drug or compound
Resource: https://jaspar.elixir.no/

Up-regulated or higher (500):
ABCC1, ABCC2, ABTB3, ACACA, ACADVL, ACAP2, ACBD6, ACLY, ACTN4, ADAM10, ADD1, ADISSP, AFG2A, AGO2, AHNAK2, AKR1B1, AKR1B10, AKR1C1, AKR1C2, AKR1C3, ALDH1A1, ALDH3A1, ALDH3A2, ALG8, AMBRA1,
ANAPC10, ANKRD11, ANKRD40, ANP32B, ANXA1, AP2M1, APBB2, APPBP2, AREG, ARHGAP21, ARL4C, ARL5B, ARMH3, ARPC3, ASXL2, ATAD5, ATP1B1, ATP2A2, ATP2C1, ATP5F1B, ATP5MF, ATP6V0A1, AURKA, AXIN1, BCCIP,
BOP1, BPTF, BRD4, BRF1, BUB1, CACNB2, CALD1, CALM1, CANT1, CANX, CAP1, CAPN2, CASC3, CAVIN1, CCAR1, CCND3, CCNI, CCT3, CCT5, CD151, CD99L2, CDC123, CDC25B, CDH4, CDK17,
CDK8, CELSR1, CENPF, CENPI, CEP350, CHCHD10, CHCHD2, CHD1, CHD3, CHML, CIAO1, CLPTM1, CLPTM1L, CLTA, CLU, CNNM1, CNPY3, COL5A2, COPS6, CORO1B, CORO1C, COX4I1, COX6B1, COX7A2, COX7C,
COX8A, CPNE4, CPOX, CPPED1, CRIM1, CSE1L, CTSC, CUL4A, CUX1, CYBC1, DCLK2, DHX29, DIDO1, DLG1, DNAJC5, DNM3, DNMBP, DNMT1, DST, ECPAS, EGFR, EIF3H, EIF4B, EIF4G3, ELAC2,
EMC10, ENO1, EPHA2, EPHX1, EPN1, ERGIC2, ERLEC1, ESYT2, EXT2, FANCA, FARSB, FASN, FKBP4, FLNA, FLNB, FOXJ3, FOXK1, FOXM1, FTL, FUS, FUT8, GABRB3, GAN, GAPDH, GCNT2,
GDAP2, GDI2, GFPT1, GGPS1, GMCL1, GNAQ, GNAS, GNPDA1, GPAT3, GPC6, GPRC5A, GPX2, GRAMD1B, GRSF1, GSK3B, GSTP1, GTF2A2, GTF2E2, GTPBP4, H3-3B, HACD3, HCFC1, HDAC4, HELZ, HIF1A,
HINT1, HMGB1, HMMR, HNF1A, HNRNPR, HNRNPUL1, HPCAL1, HRNR, HSP90AA1, HSP90AB1, HSPA4, HSPD1, HUWE1, IDH3B, IFT81, IGF1R, IGF2BP1, ILK, ING5, INTS10, IP6K2, IRF2BPL, ITGA3, ITGA6, ITGB1,
JAZF1, JUP, KAT6B, KATNIP, KDELR1, KHDRBS1, KIF16B, KIF21A, KIF23, KLHDC10, KPNA2, KPNB1, KRT8, KRT81, L2HGDH, LBR, LDLR, LEPROT, LHX8, LIN52, LITAF, LMAN2, LMNA, LRIG1, LRP10,
LRP1B, LRRFIP1, LTAP1, LYRM2, M6PR, MACF1, MAGI3, MAML3, MAP2K3, MAP3K10, MAP3K8, MAPKAP1, MAPRE2, MARCHF5, MAST2, MBNL1, MCM6, MED12L, MGST1, MINPP1, MIS18BP1, MNT, MRPL13, MRPL30, MRPS18A,
MSMO1, MSN, MTA3, MTCL1, MTCL2, MTHFD1, MTIF2, MUSK, MYCBP2, MYO18A, MYO19, MYO1E, MYOF, NAA16, NAA20, NAMPT, NARS2, NCAPD2, NCKAP5, NCOA7, NDUFAB1, NDUFAF2, NDUFAF6, NDUFB10, NDUFB9,
NEDD9, NFE2L2, NHERF1, NHSL1, NME7, NQO1, NR3C1, NRCAM, NRIP1, NT5DC3, OAZ1, OXA1L, P4HB, PA2G4, PABPC1, PACS1, PAQR5, PCDHB16, PCNX1, PCOLCE2, PCYT1A, PDCD6, PDE3A, PDE6D, PDIA6,
PDXK, PELP1, PFN1, PGAP6, PHB2, PIGN, PITPNM2, PKM, PKN2, PLCE1, PLEC, PLEKHM2, PLK1, PLOD1, PLPP1, POLA1, POLR2E, POTEF, PPIA, PPP1R7, PRC1, PRDX1, PRG2, PRKAR1B, PRNP,
PRR12, PRRC2B, PRRC2C, PRSS23, PSMA2, PSMC4, PSMD5, PTCD3, PTDSS1, PTPN11, PTPRK, PUM3, RAD18, RALGAPA1, RANBP2, RASSF6, RBBP6, RBBP7, RBFOX2, RC3H1, RDH10, RECQL, RFWD3, RHBDD3, RHEB,
RILPL1, RNF130, RNF145, RNF213, RNFT2, RNGTT, RNMT, ROBO1, RPS19, RPS23, RPS5, RRBP1, RSL1D1, RSPO3, S100A10, S100A4, S100A6, SAR1B, SASS6, SBF2, SCARB1, SCD, SCYL2, SEMA3C, SEPTIN9,
SERGEF, SERINC5, SERPINE2, SH3BP5, SHLD2, SHQ1, SKA2, SKAP2, SLC12A2, SLC25A43, SLC27A2, SLC2A1, SLC2A6, SLC35B2, SLC35B4, SLC38A2, SLC39A10, SLC5A6, SLC75A1, SLC7A11, SLMAP, SMAD2, SMC4, SMG7, SOAT1,
SOS2, SOX9, SPATS2, SPG7, SPICE1, SPTBN1, SQLE, SRBD1, SRFBP1, SRPRA, SRRM2, SSRP1, STAT5B, STRBP, STX10, STXBP4, SUCLG1, SUGP2, SUMO2, SYNJ2BP, SYT1, TACC1, TACC2, TBC1D17, TBC1D4,
TBC1D9B, TCOF1, TDG, TEAD1, TES, TFAP2A, THEM4, THOC7, TIMM44, TIMM50, TKT, TLE1, TLL1, TMCC1, TMED3, TMEM106B, TMEM120B, TMEM87B, TMTC4, TOP2B, TPD52, TPI1, TPM3, TPM4, TPST1,
TRAM1, TRAPPC9, TRIM38, TRIP12, TSEN34, TUBA1B, TUSC3, TXNDC17, U2SURP, UBA1, UBA6, UBAC2, UBAP2, UBB, UBC, UBE2M, UBL4A, UBR3, UBR5, UBTF, UBXN2A, UGDH, ULK4, UNKL, USP47,
VASP, VCP, VEZF1, VGLL3, VKORC1L1, VPS13D, VPS35, VPS72, WNK1, WWTR1, XRCC5, YBX3, YWHAB, YWHAG, ZBTB7A, ZC3H13, ZFAND5, ZFC3H1, ZFP36L1, ZFR, ZMPSTE24, ZMYND11, ZMYND8, ZNF217, ZNF678

Down-regulated or lower (500):
GANAB, HOMER2, STOM, PATJ, DHRS7B, WWOX, AFF4, FAM107B, DDB2, RBM33, CDKL1, DOCK5, DNAJB14, CLMN, LRRFIP2, TEAD4, NFATC3, COL4A5, DENND1A, LPP, EFNA5, MYH9, TCP11L1, RPS6KA3, PUM2,
SLC4A7, IL13RA1, RARS1, TNPO1, SLC38A1, ANKLE2, CMIP, CUL3, RAB10, SRSF4, VPS54, AGPAT3, NCOA2, STRN3, RPL28, NT5C2, SETD3, SIPA1L3, WWC2, PRAG1, TANC1, XPR1, PCNX2, AKAP12, IPO7,
OGDH, PRPF3, COA1, USP3, SHTN1, ACYP2, MAP3K20, DUSP4, TRIO, RPS16, SH2D4A, SPPL3, ATAD2B, FANCC, ABCC3, BCLAF1, ARFGEF1, PHACTR4, MSI2, PRELID2, PSD3, PLCB1, TRA2A, RNASE1, LRPPRC,
HIBCH, PCDH9, PDZD8, GSE1, DLG5, NUFIP2, TFPI, CFAP44, KMT2E, SUMO1, TPCN1, UBE2K, CYRIB, DNAJC7, SYTL2, TOMM40, SFMBT2, SRGAP1, EPAS1, TAOK1, ZMYM2, RPS11, SSR1, CACNG8, KMT2C,
HM13, EVA1C, SLTM, CEP170, SLC22A3, ASAP1, ATP6V1D, MMAB, GPATCH2L, SH3D19, FAM193A, IPMK, RIN2, NHS, IREB2, PAFAH1B1, PACSIN2, BICD1, ARFGEF2, NF1, NUP160, EPB41L1, SET, LPAR1, GRID1,
LRP5, ENOSF1, PUM1, MAP4, TJP1, RPGR, PDE4D, CAMK1D, ASCC3, TNFRSF10B, MSH3, SLC39A11, CDC42BPA, WAPL, LUC7L3, INO80, PTPN2, PPHLN1, NBEA, RPL14, KIAA1958, LRBA, MFF, SLA2, ATOSA,
BTG1, ANKRD44, FLVCR1, UBE2G1, MKLN1, FAU, SMG6, PIKFYVE, GRAMD1A, RAD51B, MYO1D, GCC2, GPHN, CKAP5, KIDINS220, MAP3K2, ARID1B, ZNF146, HYOU1, ZCCHC7, CTDSPL, PSME4, PPCDC, PARD3, TNRC6B,
TTC28, UBE2D2, DSTYK, ARHGEF28, THOC2, PTPRF, MEGF9, ANXA4, GPCPD1, NUDT3, RHPN2, CACNA1D, UBE2E2, ITGA2, AARS1, RPL23A, CHORDC1, IMMP2L, ATXN3, NFX1, FBXO11, PPARA, SUPT6H, LANCL1, LY6E,
DHDDS, ATG7, JMJD1C, HSF1, KDM3B, SKP1, UTRN, CATSPERB, ARHGAP26, CSGALNACT1, PCNX4, IWS1, ALDH3B1, ZRANB3, BTBD1, SLC35F3, PM20D1, SLC33A1, WDR59, KYNU, PHC3, LLGL2, UNK, EIF2S2, SLC25A16,
LEO1, GPATCH8, NCOA3, AK1, CHD9, NUBPL, ELMO1, TOM1L1, SNX1, DDX10, AUTS2, ATRN, ELAVL1, USP32, CD63, EPN2, TMEM209, BCAS3, NCAPG2, OPHN1, GCN1, FNDC3B, PEAK1, NUDC, CD44,
ABR, RAP1GAP2, IGFBP3, DYNC1H1, MTMR1, CYP24A1, USP34, SERPINA2, PPIB, C2CD5, MIA2, PTPN1, RBFOX3, SERPINE1, ZBTB20, LGR4, CHD1L, PRICKLE2, AVL9, DHX34, HIP1, SH3RF1, SLC25A13, GAREM1, GOLGB1,
LIPH, ARL15, DIAPH2, BIRC6, DNM1, PRKD1, CXCL5, EVI5, ATP8B1, SND1, PPP2R3C, DENND5B, RAB1A, SHANK2, CDK13, CA12, CTNNA1, YWHAZ, MPZ, RTF2, EXT1, BRCA1, HKDC1, FN1, PPP1R12A,
SPG11, MLXIP, RIC8B, BICC1, DARS1, TMOD3, BCL2L1, COL4A3, SH3PXD2A, PLEKHH2, TLK2, GOLPH3, HP1BP3, FRMD3, XRN2, PDS5B, AKAP1, FAM13A, PRKCA, ZFP14, LHFPL2, C5, PRKCSH, RETREG3, IFT140,
ANKRD17, CREB1, KIF1B, CLIP1, LPGAT1, PTPN3, AP2B1, GLYR1, EFCAB14, ADNP, FAF1, THSD4, MLLT10, FBXO22, DAPK1, YY1, MUC5B, KLF5, ABI1, CPLX2, GIGYF2, HSP90B1, ST3GAL2, KMT5B, NSMAF,
PTBP3, PIK3CB, SPIDR, ZNF638, ZNF33A, ZFAND6, ANKIB1, LAMC1, SUMF1, ARID1A, GLIS3, NUMB, TNPO3, DENND4A, FOXP1, CP, ANXA11, CAPNS1, RAD21, MPRIP, IST1, FOXO3, NEDD4, ISG20L2, SPAG9,
KIF13A, EHBP1, DNAAF9, ERC2, RANBP17, FBL, RACK1, MCU, SCAMP1, CNTNAP3B, PTGES2, DCAF6, USP25, MLLT3, NFAT5, DOCK11, SMOX, PAPPA, RPH3AL, SLC39A9, ZKSCAN1, AVPI1, GRIN2D, RBM20, GSR,
PCSK6, ZNF346, CRTAC1, ZNF644, RSL24D1, AHCTF1, LIN9, RHOT1, CPLANE1, NOSTRIN, FGA, CEP85L, NR5A2, MFHAS1, GLDC, TPR, PTGR1, TAF1, GRB2, CORO2A, PPM1D, TP63, ALKBH5, PHLPP1, ABCC4,
PDS5A, ABTB2, FGG, YY1AP1, GLG1, CDKL5, TSPAN14, CCNY, PRKAG2, PAN3, PLAUR, GPRIN3, SQSTM1, SEPTIN11, PDE10A, CEMIP2, ZSWIM6, NR6A1, DDX56, TENT2, GNE, MED13L, ETV6, MVP, NUP214,
FOCAD, GBE1, LIMCH1, AGR2, FBXO17, KLHL5, SLC2A3, SMAD3, ZFAND3, LRCH3, AGO3, GULP1, EML2, CLSTN1, NEO1, AGAP1, BMPR1B, ARIH1, ABHD12, RBPMS, KIFC3, THSD7A, SINHCAF, SLC30A5, PPP1R12B,
TANC2, OLA1, CERS6, SLC6A6, VPS13C, PRTG, DGKD, CAPRIN1, TET3, EIF2S3, MRPS27, IGSF1, ATP2B1, NSD1, FHIT, RRAS2, NINL, ARPP19, TNS3, RERE, CNOT2, ALCAM, RNF10, MUC5AC, NRP1
